# Daptomycin_NCI-H1573

Organism: Homo sapiens
Source: Harmonizome dataset Tahoe Therapeutics Tahoe 100M Perturbation Atlas
Set type: drug perturbation
Association: gene-drug perturbation associations by differential expression of gene following drug perturbation
Measurement: gene expression by RNA-seq

Daptomycin perturbation in NCI-H1573 cell line (Tahoe Therapeutics)

Increased expression (100):
- THSD4 (thrombospondin type 1 domain containing 4)
- SRRM2 (serine/arginine repetitive matrix 2)
- CYP24A1 (cytochrome P450 family 24 subfamily A member 1)
- GRAMD1B (GRAM domain containing 1B)
- SLTM (SAFB like transcription modulator)
- MKI67 (marker of proliferation Ki-67)
- SHANK2 (SH3 and multiple ankyrin repeat domains 2)
- MYH9 (myosin heavy chain 9)
- FAM13A (family with sequence similarity 13 member A)
- SMAD3 (SMAD family member 3)
- HSPA8 (heat shock protein family A (Hsp70) member 8)
- TBC1D22A (TBC1 domain family member 22A)
- HSP90AA1 (heat shock protein 90 alpha family class A member 1)
- PLEC (plectin)
- DOCK5 (dedicator of cytokinesis 5)
- GPRC5A (G protein-coupled receptor class C group 5 member A)
- CSNK1A1 (casein kinase 1 alpha 1)
- GBE1 (1,4-alpha-glucan branching enzyme 1)
- LANCL2 (LanC like glutathione S-transferase 2)
- KCNMA1 (potassium calcium-activated channel subfamily M alpha 1)
- ATP11A (ATPase phospholipid transporting 11A)
- PPP6R3 (protein phosphatase 6 regulatory subunit 3)
- TPM3 (tropomyosin 3)
- BCAR3 (BCAR3 adaptor protein, NSP family member)
- TRIP12 (thyroid hormone receptor interactor 12)
- OSMR (oncostatin M receptor)
- SPTBN1 (spectrin beta, non-erythrocytic 1)
- MAP4K4 (mitogen-activated protein kinase kinase kinase kinase 4)
- CES1 (carboxylesterase 1)
- DYNC1H1 (dynein cytoplasmic 1 heavy chain 1)
- VPS13B (vacuolar protein sorting 13 homolog B)
- EFNA5 (ephrin A5)
- NPM1 (nucleophosmin 1)
- CCNL1 (cyclin L1)
- HUWE1 (HECT, UBA and WWE domain containing E3 ubiquitin protein ligase 1)
- RPL3 (ribosomal protein L3)
- LGALS12 (galectin 12)
- ANKRD11 (ankyrin repeat domain 11)
- ZNF292 (zinc finger protein 292)
- NHS (NHS actin remodeling regulator)
- TANC2 (tetratricopeptide repeat, ankyrin repeat and coiled-coil containing 2)
- EEF2 (eukaryotic translation elongation factor 2)
- CEMIP (cell migration inducing hyaluronidase 1)
- STK24 (serine/threonine kinase 24)
- KLC1 (kinesin light chain 1)
- IGFBP3 (insulin like growth factor binding protein 3)
- RAB27B (RAB27B, member RAS oncogene family)
- PLOD2 (procollagen-lysine,2-oxoglutarate 5-dioxygenase 2)
- FLNA (filamin A)
- NEDD4L (NEDD4 like E3 ubiquitin protein ligase)
- DOCK1 (dedicator of cytokinesis 1)
- DNAJC5 (DnaJ heat shock protein family (Hsp40) member C5)
- NCKAP1 (NCK associated protein 1)
- SFPQ (splicing factor proline and glutamine rich)
- PRELID2 (PRELI domain containing 2)
- PPFIBP1 (PPFIB scaffold protein 1)
- SLCO4A1 (solute carrier organic anion transporter family member 4A1)
- DCBLD2 (discoidin, CUB and LCCL domain containing 2)
- IMMP2L (inner mitochondrial membrane peptidase subunit 2)
- MGST1 (microsomal glutathione S-transferase 1)
- EIF3A (eukaryotic translation initiation factor 3 subunit A)
- SIPA1L1 (signal induced proliferation associated 1 like 1)
- TBC1D5 (TBC1 domain family member 5)
- PAPOLA (poly(A) polymerase alpha)
- BCL9L (BCL9 like)
- RAD51B (RAD51 paralog B)
- TRAPPC9 (trafficking protein particle complex subunit 9)
- FAT1 (FAT atypical cadherin 1)
- CEP192 (centrosomal protein 192)
- BNIP3L (BCL2 interacting protein 3 like)
- PTPRN2 (protein tyrosine phosphatase receptor type N2)
- GIGYF2 (GRB10 interacting GYF protein 2)
- GPHN (gephyrin)
- EIF4B (eukaryotic translation initiation factor 4B)
- OGT (O-linked N-acetylglucosamine (GlcNAc) transferase)
- USO1 (USO1 vesicle transport factor)
- DOCK4 (dedicator of cytokinesis 4)
- TOP2A (DNA topoisomerase II alpha)
- CTNND1 (catenin delta 1)
- ITPR2 (inositol 1,4,5-trisphosphate receptor type 2)
- TNIP1 (TNFAIP3 interacting protein 1)
- ASPM (assembly factor for spindle microtubules)
- SAMD4A (sterile alpha motif domain containing 4A)
- ELL2 (elongation factor for RNA polymerase II 2)
- PTK2 (protein tyrosine kinase 2)
- ZC3H12B (zinc finger CCCH-type containing 12B)
- DST (dystonin)
- CENPF (centromere protein F)
- BPTF (bromodomain PHD finger transcription factor)
- EGLN1 (egl-9 family hypoxia inducible factor 1)
- XRCC6 (X-ray repair cross complementing 6)
- SUMF1 (sulfatase modifying factor 1)
- EIF5 (eukaryotic translation initiation factor 5)
- MSN (moesin)
- RALGAPA2 (Ral GTPase activating protein catalytic subunit alpha 2)
- CTTN (cortactin)
- MPP2 (MAGUK p55 scaffold protein 2)
- CDCP1 (CUB domain containing protein 1)
- PRKAR1A (protein kinase cAMP-dependent type I regulatory subunit alpha)
- LPCAT2 (lysophosphatidylcholine acyltransferase 2)

Decreased expression (100):
ERO1A GAPDH TMSB10 EGFR FTL MT2A LDHA TPT1 FTH1 RPLP1 RPL35A LOC112694756 CAV1 EGR1 ASPH ANXA2 EIF1 PGK1 LAMB3 CD55 ACTG1 PKM HSPA5 SEC61G RPS3
PTMA RPS8 BTG1 S100A10 CXCL8 B2M RPLP0 RPS24 RAB7A NDRG1 PABPC1 PPFIA1 CST3 P4HB RPL34 HMGA1 AKR1C1 TOP1 ATP2B1 ARIH1 H1-0 WASF2 RPS23 S100P RBPJ
ABLIM1 PDLIM5 PERP DSCAM RPL31 DDX17 TMEM165 SEMA4B HDLBP RTN4 CALM1 MORF4L2 RPL7 RICTOR RPS25 NAMPT LMO7 SPDYA PRRC2C NFKBIA DTNA MYL12A S100A11 TES CCNI
RPS21 GM2A RAB1A PTPRM RPL11 RPL37A PNRC1 MT1X SLC38A1 AGO2 NSUN6 GNPDA1 AHNAK RPS19 FBXO11 RPL8 RPS29 PHLDB2 EXT1 CSTB JMJD1C ANKRD37 BAIAP2L1 BIRC3 IER3
